HI-TOPK-032_SW 1088
Homo sapiens, Harmonizome dataset Tahoe Therapeutics Tahoe 100M Perturbation Atlas

HI-TOPK-032 perturbation in SW 1088 cell line (Tahoe Therapeutics)

Set type: drug perturbation
Association: gene-drug perturbation associations by differential expression of gene following drug perturbation
Measurement: gene expression by RNA-seq

Increased expression (100):
- IGFBP3 (insulin like growth factor binding protein 3)
- GAPDH (glyceraldehyde-3-phosphate dehydrogenase)
- COL6A3 (collagen type VI alpha 3 chain)
- STC1 (stanniocalcin 1)
- HSP90B1 (heat shock protein 90 beta family member 1)
- HMGA2 (high mobility group AT-hook 2)
- AKAP12 (A-kinase anchoring protein 12)
- MYH9 (myosin heavy chain 9)
- IGFBP7 (insulin like growth factor binding protein 7)
- KYNU (kynureninase)
- ITGA2 (integrin subunit alpha 2)
- PLOD2 (procollagen-lysine,2-oxoglutarate 5-dioxygenase 2)
- CALM2 (calmodulin 2)
- SPTBN1 (spectrin beta, non-erythrocytic 1)
- ERC2 (ELKS/RAB6-interacting/CAST family member 2)
- ASPH (aspartate beta-hydroxylase)
- AHNAK (AHNAK nucleoprotein)
- KCNMA1 (potassium calcium-activated channel subfamily M alpha 1)
- WNT5A (Wnt family member 5A)
- MACF1 (microtubule actin crosslinking factor 1)
- HIP1 (huntingtin interacting protein 1)
- PDIA4 (protein disulfide isomerase family A member 4)
- ANKRD11 (ankyrin repeat domain 11)
- SRRM2 (serine/arginine repetitive matrix 2)
- AKAP9 (A-kinase anchoring protein 9)
- PDLIM5 (PDZ and LIM domain 5)
- PALM2AKAP2 (PALM2 and AKAP2 fusion)
- FAM13A (family with sequence similarity 13 member A)
- ALK (ALK receptor tyrosine kinase)
- CALR (calreticulin)
- TIMP3 (TIMP metallopeptidase inhibitor 3)
- ATP2B1 (ATPase plasma membrane Ca2+ transporting 1)
- NRXN3 (neurexin 3)
- HIVEP2 (HIVEP zinc finger 2)
- ELL2 (elongation factor for RNA polymerase II 2)
- GCC2 (GRIP and coiled-coil domain containing 2)
- IGF2BP3 (insulin like growth factor 2 mRNA binding protein 3)
- MYOF (myoferlin)
- TTC3 (tetratricopeptide repeat domain 3)
- CD44 (CD44 molecule (IN blood group))
- MBD5 (methyl-CpG binding domain protein 5)
- HPCAL1 (hippocalcin like 1)
- HSP90AA1 (heat shock protein 90 alpha family class A member 1)
- LAMC1 (laminin subunit gamma 1)
- JMJD1C (jumonji domain containing 1C)
- S100A10 (S100 calcium binding protein A10)
- NCOA3 (nuclear receptor coactivator 3)
- HUWE1 (HECT, UBA and WWE domain containing E3 ubiquitin protein ligase 1)
- SEC31A (SEC31 homolog A, COPII component)
- SERPINE1 (serpin family E member 1)
- CANX (calnexin)
- ANO6 (anoctamin 6)
- CDK6 (cyclin dependent kinase 6)
- PJA2 (praja ring finger ubiquitin ligase 2)
- HDLBP (high density lipoprotein binding protein)
- TRIO (trio Rho guanine nucleotide exchange factor)
- OXR1 (oxidation resistance 1)
- PRPF40A (pre-mRNA processing factor 40A)
- SPRED2 (sprouty related EVH1 domain containing 2)
- TOP1 (DNA topoisomerase I)
- CRIM1 (cysteine rich transmembrane BMP regulator 1)
- KPNA4 (karyopherin subunit alpha 4)
- CDH13 (cadherin 13)
- SMAD3 (SMAD family member 3)
- UBE2H (ubiquitin conjugating enzyme E2 H)
- CAVIN1 (caveolae associated protein 1)
- PSD3 (pleckstrin and Sec7 domain containing 3)
- JARID2 (jumonji and AT-rich interaction domain containing 2)
- ERRFI1 (ERBB receptor feedback inhibitor 1)
- SON (SON DNA and RNA binding protein)
- EMP1 (epithelial membrane protein 1)
- ACVR1 (activin A receptor type 1)
- MTPN (myotrophin)
- COL6A2 (collagen type VI alpha 2 chain)
- MPRIP (myosin phosphatase Rho interacting protein)
- MAP4K4 (mitogen-activated protein kinase kinase kinase kinase 4)
- ARFGEF2 (ARF guanine nucleotide exchange factor 2)
- NEDD4L (NEDD4 like E3 ubiquitin protein ligase)
- SETBP1 (SET binding protein 1)
- SYNGAP1 (synaptic Ras GTPase activating protein 1)
- ZEB1 (zinc finger E-box binding homeobox 1)
- MKNK2 (MAPK interacting serine/threonine kinase 2)
- CD59 (CD59 molecule (CD59 blood group))
- MCL1 (MCL1 apoptosis regulator, BCL2 family member)
- CRK (CRK proto-oncogene, adaptor protein)
- RBM15 (RNA binding motif protein 15)
- UBC (ubiquitin C)
- CCND1 (cyclin D1)
- USO1 (USO1 vesicle transport factor)
- SF3B2 (splicing factor 3b subunit 2)
- TOP2A (DNA topoisomerase II alpha)
- LPP (LIM domain containing preferred translocation partner in lipoma)
- EEF2 (eukaryotic translation elongation factor 2)
- ITGA11 (integrin subunit alpha 11)
- RABGEF1 (RAB guanine nucleotide exchange factor 1)
- ECE1 (endothelin converting enzyme 1)
- NPM1 (nucleophosmin 1)
- HIVEP3 (HIVEP zinc finger 3)
- FOXJ3 (forkhead box J3)
- TRIM56 (tripartite motif containing 56)

Decreased expression (100):
VIM, POTEF, TGFBI, TMSB10, B2M, FTL, F3, SPARC, ZC3HAV1, HLA-B, P4HB, TPM1, PGK1, ENO1, TENT5A, TMEM158, LOC112694756, COL1A1, KDELR2, PKM, FTH1, LDHA, RPL35A, NDRG1, RPLP1,
IL6, SERPINE2, TFPI2, GRB10, RTN4, PTMA, GLG1, MT1X, SEMA5A, VDAC1, LGALS1, KAZN, S100A9, SEPTIN7, ERO1A, HLA-A, TMEM165, PHLDA1, TPM4, S100A6, STC2, HNRNPC, TAGLN2, TMSB4X, POLR2A,
COL5A2, COL6A1, H3-3B, LMNA, PFN1, COL1A2, TUBA1B, RPS21, HYCC1, RBM25, RALA, MT2A, GARS1, PABPC1, CTSD, KMT2C, ZCCHC7, SLPI, GNAS, ITCH, TUBB, MAP1B, CYB5R3, WASF2, ABL2,
MYADM, MARCKS, PRRC1, SBF2, TNPO1, YAP1, FBN1, PLOD1, PDPK1, DPYD, BCAT1, EIF5AL1, TNS3, RPS23, MMP24OS, TAX1BP1, GNB1, SH3BGRL3, BIRC6, ARF4, FNDC3B, MAP1LC3B, EIF1, RPS8, AP1G1
